Compound: fendiline
Species: Homo sapiens
Database: DSigDB
Evidence: expression signature from Connectivity Map microarrays

Up in HL60 cells (7):
MT1E, MT1G, MT2A, GCH1, MT1X, MT1F, MT1H

Up in MCF7 cells (117):
- AKIP1 (A-kinase interacting protein 1)
- ATF3 (activating transcription factor 3)
- BHLHE40 (basic helix-loop-helix family member e40)
- BRD2 (bromodomain containing 2)
- BTG1 (BTG anti-proliferation factor 1)
- CCNG2 (cyclin G2)
- CD55 (CD55 molecule (Cromer blood group))
- CEBPB (CCAAT enhancer binding protein beta)
- CEBPG (CCAAT enhancer binding protein gamma)
- CHAC1 (ChaC glutathione specific gamma-glutamylcyclotransferase 1)
- CYP1B1 (cytochrome P450 family 1 subfamily B member 1)
- DDIT3 (DNA damage inducible transcript 3)
- DDIT4 (DNA damage inducible transcript 4)
- DNAJB9 (DnaJ heat shock protein family (Hsp40) member B9)
- DUSP1 (dual specificity phosphatase 1)
- DUSP4 (dual specificity phosphatase 4)
- EFNA1 (ephrin A1)
- EGR1 (early growth response 1)
- FOS (Fos proto-oncogene, AP-1 transcription factor subunit)
- FOSB (FosB proto-oncogene, AP-1 transcription factor subunit)
- GADD45A (growth arrest and DNA damage inducible alpha)
- GADD45B (growth arrest and DNA damage inducible beta)
- GDF15 (growth differentiation factor 15)
- H2AC11 (H2A clustered histone 11)
- H2AC12 (H2A clustered histone 12)
- H2AC13 (H2A clustered histone 13)
- H2AC15 (H2A clustered histone 15)
- H2AC16 (H2A clustered histone 16)
- H2AC17 (H2A clustered histone 17)
- H2AC4 (H2A clustered histone 4)
- H2AC6 (H2A clustered histone 6)
- H2AC7 (H2A clustered histone 7)
- H2AC8 (H2A clustered histone 8)
- H2BC10 (H2B clustered histone 10)
- H2BC21 (H2B clustered histone 21)
- H2BC4 (H2B clustered histone 4)
- H2BC6 (H2B clustered histone 6)
- H2BC7 (H2B clustered histone 7)
- H2BC8 (H2B clustered histone 8)
- H3C1 (H3 clustered histone 1)
- H3C10 (H3 clustered histone 10)
- H3C11 (H3 clustered histone 11)
- H3C12 (H3 clustered histone 12)
- H3C2 (H3 clustered histone 2)
- H3C3 (H3 clustered histone 3)
- H3C4 (H3 clustered histone 4)
- H3C6 (H3 clustered histone 6)
- H3C7 (H3 clustered histone 7)
- H3C8 (H3 clustered histone 8)
- H4C1 (H4 clustered histone 1)
- H4C11 (H4 clustered histone 11)
- H4C12 (H4 clustered histone 12)
- H4C13 (H4 clustered histone 13)
- H4C14 (H4 clustered histone 14)
- H4C15 (H4 clustered histone 15)
- H4C16 (H4 histone 16)
- H4C2 (H4 clustered histone 2)
- H4C3 (H4 clustered histone 3)
- H4C4 (H4 clustered histone 4)
- H4C5 (H4 clustered histone 5)
- H4C6 (H4 clustered histone 6)
- H4C8 (H4 clustered histone 8)
- H4C9 (H4 clustered histone 9)
- HERPUD1 (homocysteine inducible ER protein with ubiquitin like domain 1)
- HMGCS1 (3-hydroxy-3-methylglutaryl-CoA synthase 1)
- HMOX1 (heme oxygenase 1)
- HSPA13 (heat shock protein family A (Hsp70) member 13)
- IER2 (immediate early response 2)
- IER5 (immediate early response 5)
- IFIH1 (interferon induced with helicase C domain 1)
- IFIT1 (interferon induced protein with tetratricopeptide repeats 1)
- INSIG1 (insulin induced gene 1)
- IRF1 (interferon regulatory factor 1)
- IRF9 (interferon regulatory factor 9)
- JUN (Jun proto-oncogene, AP-1 transcription factor subunit)
- JUNB (JunB proto-oncogene, AP-1 transcription factor subunit)
- KLF10 (KLF transcription factor 10)
- KLF4 (KLF transcription factor 4)
- KLF6 (KLF transcription factor 6)
- KLHL24 (kelch like family member 24)
- LDLR (low density lipoprotein receptor)
- LPIN1 (lipin 1)
- MAFF (MAF bZIP transcription factor F)
- MIR22 (microRNA 22)
- MIR22HG (MIR22 host gene)
- MT1F (metallothionein 1F)
- MT1G (metallothionein 1G)
- MT1H (metallothionein 1H)
- MT1HL1 (metallothionein 1H like 1)
- MT1P3 (metallothionein 1 pseudogene 3)
- MT1X (metallothionein 1X)
- MT2A (metallothionein 2A)
- NCALD (neurocalcin delta)
- NFIL3 (nuclear factor, interleukin 3 regulated)
- NFKBIA (NFKB inhibitor alpha)
- NUAK2 (NUAK family kinase 2)
- OASL (2'-5'-oligoadenylate synthetase like)
- PHLDA1 (pleckstrin homology like domain family A member 1)
- PMAIP1 (phorbol-12-myristate-13-acetate-induced protein 1)
- PNRC1 (proline rich nuclear receptor coactivator 1)
- PPP1R15A (protein phosphatase 1 regulatory subunit 15A)
- RIGI (RNA sensor RIG-I)
- SAT1 (spermidine/spermine N1-acetyltransferase 1)
- SLC30A1 (solute carrier family 30 member 1)
- SLC7A11 (solute carrier family 7 member 11)
- SNHG17 (small nucleolar RNA host gene 17)
- TGIF1 (TGFB induced factor homeobox 1)
- TIPARP (TCDD inducible poly(ADP-ribose) polymerase)
- TNFAIP3 (TNF alpha induced protein 3)
- TNFRSF10B (TNF receptor superfamily member 10b)
- TRIB1 (tribbles pseudokinase 1)
- TRIB3 (tribbles pseudokinase 3)
- TSC22D3 (TSC22 domain family member 3)
- TUFT1 (tuftelin 1)
- VEGFA (vascular endothelial growth factor A)
- ZFP36 (ZFP36 zinc finger CCCH-type)
- ZNF165 (zinc finger protein 165)
